LJP005 HEPG2 24H-withaferin-a-10
Homo sapiens, Enrichr library LINCS L1000 Chem Pert

Set type: genes differentially expressed after treatment with a drug or compound
Resource: https://clue.io/

Up-regulated or higher (64):
DAB2, GAL, RPS6KA2, MAP7, UGDH, OSBPL1A, AUTS2, HLA-DPA1, GADD45B, FABP4, HEY1, IGL, LIMCH1, SPARCL1, SCGB2A2, CD44, ZNF423, IGHM, MPO, IKZF1, RND3, CLTB, CKB, JUNB, SERPINB5,
DUSP2, RGS4, ANO10, COTL1, ODC1, GABBR2, HLA-DQA1, PLPP3, PPP1R14B, FST, CLC, CD3D, RGCC, NTRK2, CRISP3, ACTG2, CDH3, CSRP2, IER5, HSPA1A, LGMN, MMP9, HMOX1, GPM6B, BASP1,
CHI3L1, SHB, PRKCQ, TRBC1, ATF3, NUPR1, MFAP3L, PRG2, CXCL13, GREM1, ANXA6, FOS, DPYSL3, HERPUD1

Down-regulated or lower (52):
ASCC3, COCH, CLDND1, DCPH1, TMX4, RELN, STEAP1, SPTSSA, SC5D, TOP2A, PGC, SGCB, SKIC8, DCK, CNIH1, EDEM1, HACD3, DYNLT3, SERPINA1, CFI, VCAN, YWHAE, SEC23A, GMFB, TM9SF3,
VDAC1, LBR, RNASE4, C2CD5, SERPINA3, CLU, C5orf15, TGFBR2, AGPAT5, ADAM10, ELOVL2, CDK19, SMS, NPY1R, CHSY1, HSD17B11, NRIP1, TNFRSF10B, DMBT1, CCL20, SCML1, WWP1, UBE3C, C5, WFDC2,
LGALS3BP, SLC39A6
